BRD-K80348542_-666_A375_6.0_h_10.0_um
Homo sapiens, Harmonizome dataset LINCS L1000 CMAP Signatures of Differentially Expressed Genes for Small Molecules

Set type: small molecule perturbation
Association: gene-small molecule associations by differential expression of gene following small molecule perturbation
Measurement: gene expression by L1000 assay

Increased expression (126):
DDIT3, FOSB, PHLDA1, TIMM9, TRMT13, NR4A3, H2BC5, KHDRBS1, ARID4B, RSRC2, TNFRSF12A, ATF3, EFNA1, PTBP2, EGR1, GEM, NFKBIA, RGS2, SRRM2, TFF3, BEX1, SCYL3, SAMD4A, POLG2, TIPARP,
CDK17, STK38L, CCL2, ING3, GADD45A, CHIC2, RHOB, PSPC1, THUMPD2, TSC22D2, ZNF432, IER2, ZNF586, H2BC6, CCL20, SNAPC1, ABAT, UTP14A, PTGS2, TNFAIP3, FNBP4, ZCCHC8, JUNB, BIK, JUN,
MAFF, ZFP36, NEFL, IKBKE, UBAP1, BHLHE41, TAF1D, RELB, LIPG, MAGEA12, SOX9, H1-2, GATA6, IER3, DUSP10, DUSP1, FOXO1, COG2, KLF6, ELF1, SMAD3, TXNL4B, H4C8, EGR3, H2BC7,
NR4A1, JMJD6, XIST, TUFT1, TNPO1, UBAP2, PPP1R15A, FOS, VCPKMT, H2BC12, ZNF274, NR4A2, CYLD, TNIK, MRPS31, FAM13A, GADD45B, UTP25, DUSP14, CXCL8, ARHGAP29, DPH2, CCN1, CCNL1, CMAHP,
H2BC12L, LIF, TKTL1, SLC25A36, 1060P11.3, SRSF7, MCL1, DUSP6, RBM34, H2AC6, RNMT, ZNF24, ZBTB10, RLF, KDM3A, CDK7, CLK4, CDKN2AIP, INTS6, FHL2, TFB2M, EGR2, KRT7, TBCE, HES1,
TOGARAM1

Decreased expression (94):
LAPTM4B SPCS3 HLA-DQB1 MAT2A MEF2C IDH1 CCND1 CAV2 PIR CCNF PPP1R3C ALDH1A1 C6orf62 HNRNPA0 SCGB2A1 TLCD3A USP22 COL6A1 COL1A2 YWHAE CPT1A PCK1 FTH1 CLCA4 AKR1C2
CYP4B1 SET SNN NETO2 DKK1 MLLT11 GZMB PLXND1 GULP1 SCD MXRA7 MLEC GSTP1 NQO2 NQO1 GNA11 PLK1 NES DBN1 B4GALT5 LBR LPGAT1 FSTL1 HSPA8 B3GNT1
GNPTAB IFITM3 HPGD WSB2 IDO1 SEL1L3 AKR1C1 SLC7A11 SEMA3F DUSP4 CTSZ RPS11 FAM20B HSPA1A ERBB3 TUBB HMGA2 DDIT4 CALU TMSB15A CAMK2N1 GSTA1 SEC14L1 COL4A1 TMEM97
GPNMB NMU IFITM2 AKR1B1 TFDP1 CCNA2 FGFR3 SLC7A1 CD14 TSPAN13 PSCA IMPA2 SLC7A5 DPYSL2 MME STARD7 ATP2A2 AKR1C3 GABRP
